Organism: Homo sapiens
Source: Enrichr library Disease Perturbations from GEO
Set type: genes differentially expressed in disease samples or models against controls
Resource: http://www.ncbi.nlm.nih.gov/geo/

Up-regulated or higher (160):
ABLIM3, AGPAT1, AHR, ALCAM, ANGPT1, ANGPT2, ARHGDIB, ASS1, ATP2A2, B2M, BAG1, BCAT1, BSG, BTN3A2, BTN3A3, CALCB, CAMTA1, CBLN1, CCN3, CD58, CDC37, CDH18, CDR1, CHPF, CLSTN3,
CNPY2, CNTN1, COL1A2, COL3A1, COL4A1, COL4A2, COL6A3, CSDC2, DIO2, DNAJB5, DOCK4, DPYSL3, DUSP4, DUXAP10, ECM1, EEF2, EIF2A, ELMO1, FARSA, FGF9, FILIP1L, FN1, GADD45A, GAP43, GJA4,
GNAI1, GNAS, GNE, GNG11, GOLGA3, GPR107, GRIK2, GRN, HLA-A, HLA-C, HLA-F, HLA-G, HLA-J, HSPG2, HTATSF1, IFI27, IFI44, IFI44L, IFI6, IGHA1, IGSF1, IMPA2, ISG15, ITGA7, KCNA5,
LANCL1, LGALS3BP, LINC03124, LOC100290036, LPL, LY6E, MAN2B2, MAP3K5, MEST, MSN, MX1, NAB1, NACAD, NDRG1, NELL2, NFIC, NMU, NOTCH3, NPTXR, NR2F2, NR4A1, NSF, OLFM1, ORAI2, PAM,
PBXIP1, PCDH11X, PCLO, PDE4B, PDGFRB, PDZD2, PENK, PIP5K1B, PIP5K1C, PLCB1, PODXL, POLE3, POSTN, PRKCSH, PTPRN, PTPRT, PYGL, R3HDM2, RAB11B, RAB3A, RFK, RGS5, RPH3A, RRAGA, RSAD2,
SEC16A, SEC23A, SHOX2, SIX6, SKAP2, SLC1A1, SLC31A1, SLC4A3, SLC6A15, SOSTDC1, SP110, SPINK4, STAT1, STX1A, STXBP1, SV2C, SYT1, SYT5, TAP1, TFPI2, THSD7A, THY1, TLE4, TLN1, TMEM158,
TMEM259, TMEM87A, TPSAB1, TRIM22, TRIM9, TUBGCP4, VAMP7, VGF, VWF, YIPF3

Down-regulated or lower (440):
KRT18, PSMD10, S100A11, LMO3, THBS4, HBG2, ADAM28, H2BC5, RPS27, CMAHP, PRNP, UAP1, DCUN1D4, SH3BGRL, CXCR4, LUC7L3, COBL, GHRHR, U2AF1, PALLD, ANXA3, SRP14, PMAIP1, PHF3, CEL,
EPS15, YES1, IGFBP5, WSB1, TLK1, ATF3, GH1, NDUFS5, SDC4, SNRNP27, CRYAB, WBP2, DBI, RYBP, FBLN5, NFE2L2, EIF1AX, SORD, TGM2, ENOSF1, DDIT4, RMND5A, NNMT, TMEM123, VAPA,
RBP1, SELENOP, MPPED2, LYRM1, EPHX1, HAX1, IGFBP6, ZFAND5, TRIM2, CDS1, RPS7, MPO, SHOC2, EYA4, NFKBIA, PTPN13, BBOX1, LMO4, ATF4, PRKCI, NUPR1, GAS2L1, TSPAN1, FKBP5, THBD,
KDM3A, WWTR1, KRT8, SCP2, YBX3, TMED5, LEPROT, S100A2, SLPI, COX6A1P2, IDI1, SUMO2, LGALS8, MT1E, RPS25, HPRT1, H3-3B, EZR, TBCA, RPL9, CD59, GPC4, CGB3, MTUS2, TBL1X,
NACA, HBA1, CREBL2, ADM, RBP4, GSE1, SERPINA3, ASCL1, RPS27A, DEGS1, MAPK13, PNRC1, S100A10, NPTX2, TMEM59, SPON1, SELL, NALF1, VAMP8, RPGR, IGFBP3, SLC11A2, GPNMB, SIX3, POLR2L,
LHB, ID2B, TLE5, YWHAE, BHLHE40, XK, SH3GL2, ESD, PFN2, CSH2, ZFP36, JUNB, GABARAPL1, TMT1A, SDHC, S100A9, CNR1, CNN3, GJA1, LDOC1, TGIF1, MFAP3L, RPS24, SLC25A5, SYPL1,
GSTP1, COX7A2L, ID4, TBX19, BTG2, CRIM1, GPC1, SOD1, FAM107A, HEBP2, HBD, EXOSC8, LPIN1, CALCOCO2, PEA15, CDC50B, BASP1, FERMT2, GPD1L, FOXO1, STMN2, SDHB, STX12, SEC63, CDH1,
ITPR1, FBXO9, NR3C2, MAPK6, MDK, RNF11, DNALI1, MT1A, LRIG1, COX7A1, PGAP1, NPC2, PLP2, GTF2H2B, PTN, GNG5, PCSK1, MT1M, RCAN2, PPL, SPAG6, NR4A2, CELSR1, FKBP2, MPC2,
DSP, MYL12B, AGR2, DDIT3, ATP5PF, PITX1, NCKAP1, CD9, BCLAF1, BLCAP, DIRAS3, FTH1, N4BP2L1, CGA, ZNF146, SORBS2, PLOD2, GCSH, SERINC5, AMOT, SERPINE2, CYB5A, CREG1, LZTS3, SYNE2,
SCG2, RPL5, SH3BGR, CADPS, CETN2, PCK1, SRGN, EIF3E, NEFH, BTG1, F3, DYNLL1, RRAGD, GAS1, ESRRG, SH3YL1, USP32P1, ATP2C1, FSHB, COL4A5, CEBPD, SMARCA1, VPS26A, SV2B, GLUL,
EXTL2, HSPD1, LITAF, MAFF, DPYD, POMC, H4C3, TOB1, CCN2, CLK1, KRT7, FAM153A, ACKR3, PLIN2, RHOBTB3, TMSB10, CTBS, CRYZ, CNBP, HSBP1, CEP350, MYL12A, CXADR, ANXA4, ZNF91,
TSPAN8, FOS, RAB11A, MT1X, DYNLT1, CH25H, GRSF1, DYNLT3, PRPSAP1, ARHGEF4, PGRMC1, LCN2, ST18, UQCRH, PLAGL1, BACH1, RGS2, PSD3, AHNAK, ID3, TBC1D8, ATP1B3, SPARCL1, CSTB, SRSF11,
DLK1, SAXO6, MYCBP2, BMI1, RXYLT1, APOD, LOC100507397, EIF3F, CCK, SERPINF1, TNC, MLF1, CREB3L2, FZD7, TSHB, CITED2, RARRES2, MNX1, S100A8, SPCS2P4, CALM2, DUSP2, FGF1, LSR, NFIL3,
TDP2, GSDME, HES1, HP, INPP5F, CLDN3, GLRX, NEFM, FRMD4B, RPS4Y1, FGFR3, NDUFB8, DHRS3, SLC39A8, GPC3, SELENOF, SAT1, LTF, ANXA2P3, CHI3L1, GALC, TSPYL5, NDUFC1, STK24, GADD45G,
CDH2, C1D, KRT19, GLRB, TGFBI, SUB1, ATP5MJ, INHBB, SH3BP5, ACADM, EIF3M, NNAT, ZFP36L2, IER2, PKIG, TLE1, CYB5R1, DLG5, H2AZ1, TUBB2A, KLHL21, DDX3Y, COX7B, RPL21, TGFBR3,
CSHL1, NRDC, CBR4, HSPE1, HMGB2, PTP4A2, HBB, ACTG1, DLEU1, MRPL40, HSPA2, TUBB2B, SDCBP, ADD3, DSTN, GH2, ADH1B, PLXNC1, MDH1, SNURF, EYA1, GPM6A, CHGA, PRDX1, PLAAT3,
TPT1, TIMP1, WFDC2, EPCAM, KLK11, STARD7, ALDH2, NR3C1, CCND2, GAL, ZFP36L1, FASN, PON3, ATP6V1B2, CD24, CD164, HIF1A, MICU2, SPP1, SAA1, ARL6IP1, ALDH9A1, COX8A, STAT4, GADD45B,
IL6, SIX1, LY6H, SARAF, DEFA3, MXI1, TSC22D1, HSPB1, ID1, NDUFA2, ALDH5A1, KANK1, NMT2, CTSH, ZMYM2

Gene list: prolactinoma DOID-5394 human GSE36314 sample 636
Study: GSE36314
